# BRD-K19220233_JNK-9L_LNCAP_3_h_0.37_um

Organism: Homo sapiens
Source: Harmonizome dataset LINCS L1000 CMAP Signatures of Differentially Expressed Genes for Small Molecules
Set type: small molecule perturbation
Association: gene-small molecule associations by differential expression of gene following small molecule perturbation
Measurement: gene expression by L1000 assay

Increased expression (46):
1060P11.3, ABAT, ADAM9, AGR2, ALG8, AMIGO2, ATP2B1, CA2, CD36, CDKN2A, CFB, CPVL, CST3, CYFIP2, DNAJC12, DST, FEZ2, GATA3, IGL, IGLL1, IL7R, KDM3A, KRT20, LDOC1, LYN,
MPPED2, MTMR11, NT5E, NTS, PAK1, PLAC8, PLAT, PLS1, PRKCA, PTN, RGS5, RNF128, SLC4A4, STEAP1, TFF1, TFF3, THBS1, TMEM47, TNC, TOX3, ZMAT3

Decreased expression (55):
CEBPD, GAS1, EPHX1, TGIF1, TUBA4A, ZNF586, HMOX1, ATF3, CDC25A, ANGPT1, RRS1, CADM1, AUTS2, PERP, PEG10, MAP7, SOBP, RPP38, DDIT4, CFLAR, TFAP2A, PLA2G2A, CLU, IDI1, IL1R1,
JADE2, DUSP5, DCN, RHOB, SLPI, IL1R2, TFAP2C, DCLRE1C, INSM1, ZNF232, LUM, SNCAIP, IGFBP4, LMO4, CD24, RGCC, DLK1, NFIL3, CSRP1, NR2F6, ADRB2, HERPUD1, CITED2, HOPX, CDK5R1,
KRT19, NXN, CRISPLD2, ARID5B, DNAJB1
